Gene set: AF-71-GL94_0.01uM
Species: Homo sapiens
Database: Harmonizome dataset NIBR DRUG-seq U2OS MoA Box Gene Expression Profiles
Description: Dose=0.01uM, 2-(5-chloro-2-methyl-N-methylsulfonylanilino)-N-(2,6-difluorophenyl)acetamide (Novartis, 2210370)
Link: https://pubchem.ncbi.nlm.nih.gov/compound/2210370
Set type: drug perturbation
Association: gene-drug perturbation associations by differential expression of gene following drug perturbation
Measurement: gene expression by RNA-seq

Increased expression (2):
- OXTR (oxytocin receptor)
- PPDPF (pancreatic progenitor cell differentiation and proliferation factor)

Decreased expression (17):
- PHACTR4 (phosphatase and actin regulator 4)
- PPM1M (protein phosphatase, Mg2+/Mn2+ dependent 1M)
- INTS5 (integrator complex subunit 5)
- JPT1 (Jupiter microtubule associated homolog 1)
- TMEM54 (transmembrane protein 54)
- DPM2 (dolichyl-phosphate mannosyltransferase subunit 2, regulatory)
- NKIRAS2 (NFKB inhibitor interacting Ras like 2)
- SPG21 (SPG21 abhydrolase domain containing, maspardin)
- SUCO (SUN domain containing ossification factor)
- MECP2 (methyl-CpG binding protein 2)
- FBXO44 (F-box protein 44)
- ANAPC11 (anaphase promoting complex subunit 11)
- CCDC22 (CCC complex scaffolding subunit CCDC22)
- DHRS2 (dehydrogenase/reductase 2)
- MRPS18A (mitochondrial ribosomal protein S18A)
- RAB11FIP3 (RAB11 family interacting protein 3)
- SLC25A11 (solute carrier family 25 member 11)
